# CRCGN011_HEPG2_24H:B07

Organism: Homo sapiens
Source: Harmonizome dataset Carcinogenome Chemical Perturbation Carcinogenicity Signatures
Set type: small molecule perturbation
Association: gene-small molecule perturbation associations by differential expression of gene following small molecule perturbation
Measurement: gene expression by L1000 assay

2,4-dichlorophenol 39.8 um perturbation at 24 h in HEPG2 (Carcinogenome)

Increased expression (180):
CYCS, CAPN1, P4HTM, MOK, SYNGR3, EPHB2, RSU1, TLR4, NMU, CHMP6, CSK, HERC6, CBR1, LCN2, BACE2, TXNRD1, PRKCD, HEBP1, CIAO3, AMDHD2, MYLK, PTGS2, SOX2, MUC1, ETS1,
SNAP25, NNT, CRTAP, TGFBR2, FCHO1, CEBPZ, CCNF, MICALL1, KLHL9, SH3D19, RNF43, PPIE, OXCT1, RRAGA, PVALB, LUC7L, ITGA2B, TIAM1, HAND2, SERPINE1, NFIL3, OSBPL3, LRRC59, BTK, SIRT3,
CGRRF1, CBR3, SIAH2, LRFN4, COL11A1, TPD52L2, WASF3, GP1BA, PRDM5, RAB23, ITGA2, FYN, ZNF552, HPSE, CCDC15, OAS2, TCTN2, DDX10, SERPINI1, CAVIN2, MEFV, ELAVL2, DEPDC1, TNN, MAPKAPK5,
SRP9, PLEKHJ1, NT5M, APOBEC3F, ATP6V1G2, IKZF3, SLCO1B3, PLS3, WASHC3, PTK2, DCLK1, TACC3, ZNF141, MAB21L2, HAS2, CKB, PHOX2B, MSLN, SEL1L3, MX1, EBF2, FAM184A, RNF34, SLC25A46, ZNF281,
CD9, TM4SF1, ATP5ME, TRIM66, OMD, ALDH3A1, PRKAR1A, CBX1, EVA1B, FAM3C, IL5, NDUFB6, RIN1, ST6GALNAC2, A4GALT, INSIG1, TUT1, UGT2B10, EIF4A3, MXRA7, PCGF3, MAPKAPK2, PCP4, POLR1F, AKT1,
MAG, CBR4, KITLG, SS18L1, CCNK, ZNF528, S100A10, DUX4, COL6A1, WWC3, GPATCH8, ITPKA, DLAT, LOX, SLC3A2, LGI1, PLEKHA2, KLRC4, SMIM40, GTF2E1, RBMY1J, FSCN2, ITPR2, CFTR, TXNDC5,
CYTH3, TACC1, METTL16, KLRC4-KLRK1, DNM3, HAND1, ZBTB5, SNAP91, AIMP2, ATP6V1A, OSBPL7, POLE2, PIGK, GRM3, ZSCAN16, TAF4, PRRC2A, DEFA5, TSHR, KCTD5, CDK5RAP2, CKS2, CRIPTO3, EMP1, ARPC4-TTLL3,
L1TD1, PF4V1, UGT2B17, ZBTB38, ARMC7

Decreased expression (155):
COG7, USP6NL, PPP2R5E, NGRN, TIMM9, LDHD, FBXL12, FABP5, SYNE2, KDM3A, THAP11, TCFL5, ZDHHC6, HMG20B, SPAG4, ABL1, TLE1, RFC2, GALE, YTHDF1, CAB39, RGS2, DUSP6, AKAP8, FBXW4,
POLR3E, GDF15, ARHGAP17, PTEN, PCNA, PPP4C, FAM174B, TRAP1, GTPBP8, ZMIZ1, NR2F2, MACF1, MAPK13, R3HDM2, CCNB2, TCTN1, HSD17B10, THUMPD1, CFDP1, TCEAL4, GNA11, DCTN5, ABCF3, ZNF652, ZNF394,
CSH2, IFT52, HPGD, AFTPH, GATC, SGF29, ACP5, MRPL34, GH1, EIF3G, UBFD1, LCMT1, PALB2, SMIM7, C1QA, RNF125, SLC10A3, NAA16, CNN1, TRMT61B, TRMT2B, LARS1, BBX, BCL2A1, HAX1,
PRR14, TMEM214, PPP1R1A, IRF2BP1, SCYL3, RMDN3, DEF8, NR2F6, LDAF1, BCKDK, CSHL1, COQ7, ZNF124, TDRD3, CNOT2, ELF4, GLOD4, GTF2F1, ZNF426, FAIM, AHDC1, INTS8, AGBL5, MRPL4, TIMM50,
CD48, GYPC, FOS, REXO5, RABAC1, AMPD2, CHIT1, APOO, ITGB1BP1, COMMD9, REEP5, ABCC8, MCM3, UBE2Q1, RENBP, SSR3, YY1AP1, SUPV3L1, UQCRC2, PHF21A, PRCP, CORO1A, ALDH18A1, GTF3C2, COPZ1,
LIMS2, CDC16, STX10, PCGF1, ATP8B1, DLST, KCTD13, COPG1, MNT, KHDRBS3, ITFG1, LAMC3, DYNC2LI1, SH3GL1, ARMCX1, FHIT, KATNIP, ZNF136, LITAF, MED24, ZNF706, HTD2, BLMH, AP1G1, ZNF14,
KMO, CNNM2, ERI2, POGZ, ELAPOR1
